Organism: Homo sapiens
Source: CM4AI KOLF21J CRISPRi Gene Perturbation Atlas, Harmonizome

Up-regulated genes (269):
ZNF503, MS4A4E, PLEKHN1, RAB25, KCNH3, TEX46, TCL1B, KAZALD1, PTPN2, YIPF7, NAA25, C10orf90, GUCY1A1, KCNK10, PMP22, CD164L2, NCMAP, APOBEC3H, NMUR1, PTGER1, SRRD, GRM1, TRPC6, LRRC25, NPIPA9,
ENTPD2, ZNF98, SEMA3G, GABRA1, COL11A2, IKZF4, KLF4, MAP1LC3C, ST8SIA4, AOAH, GAD2, MAGED4, KLHL34, GUCY2D, GRM6, LMOD2, LRCH1, IGSF22, CBLIF, CTXN2, WBP2NL, DNAAF6, MZB1, OR11A1, TBKBP1,
RAB7B, ACRBP, CRB1, NACA2, MYLK2, PCDH12, XKR7, OAZ3, CACNB2, ISLR2, APLN, ITK, SAXO5, RUFY4, CAPN14, CEP89, FOXS1, CLK3, RIPPLY2, NR2F2, IZUMO3, DNAAF5, MUC7, F5, DRD3,
PDK4, NRGN, TMEM238L, PTTG2, GARIN1A, APOBEC4, DDHD1, ZMYND12, PPHLN1, CIMIP6, AGT, ARFRP1, MS4A6E, CHCT1, C1orf141, NR1I3, CCDC159, CC2D2B, NLRC5, SPI1, L3MBTL1, SLC22A24, IGFBP3, SST, CFAP107,
TMEM183A, CD200R1, DHX30, XRCC3, IPCEF1, ZCCHC18, ABCB1, SMPX, LOC124902436, FXYD3, PADI2, TYMP, DHFR2, SELENOV, RRH, C12orf56, MIS18BP1, KCNJ4, MXRA5, PHOSPHO2, NUBP1, NKX3-1, SLC25A45, CLDN5, RFX2,
RGS7BP, IFI27, BNIP5, OTOP2, ARMCX5-GPRASP2, SLC12A3, CD8B, ALDH1L1, KDM6B, RGL4, RAPSN, TIMD4, LMNTD2, CFAP100, DMRTA2, KLK14, BATF3, FLI1, TMEM17, THSD1, P2RX7, SLC24A5, DUSP13B, MMP10, NBPF10,
GPRASP3, CKM, EEF1B2, LIMS2, EPX, AGTPBP1, RSPH14, NOD2, SYTL4, NKX6-2, NPIPB6, FAM3D, IER5L, SOWAHD, LHX6, TBX1, CALCA, OPN1SW, IRAG2, QRFP, KLHL10, ARL9, PDGFD, PLEK2, TMPRSS11D,
DNAAF19, MOV10L1, PODNL1, KCNJ8, PCDHGC4, CACNA1F, EDAR, KCNA3, NDUFC2, TSPAN10, LOC112694756, NUTM2G, C7, MARCOL, MPLKIP, CHAD, SAP30BP, NXPH4, GSTT2, PGLYRP2, GFRA3, SOX30, AJM1, PFKFB1, DEUP1,
NTMT2, GPR132, FMO3, ECM1, TIGD3, CCNP, SF3B2, B4GALT7, NEURL1, CAPN9, CYP26B1, ENTPD3, DHRS11, BAHCC1, L1CAM, PIWIL1, SIRPB2, RPGRIP1, B3GNT5, KITLG, SKIDA1, VCX3A, TMEM184A, ERFL, AMIGO3,
LITAFD, CFAP126, AZU1, SLC1A6, PTMS, CAMSAP1, APOC2, BID, NME5, BTNL8, DNAAF1, GAB3, TCAF2, PRSS22, ELAVL3, SLC45A1, ZBTB16, PXDC1, TPSB2, SNCB, FAM120AOS, ABCG8, HES7, ABCC3, OLIG1,
PFN4, ARHGDIG, BKGD, LOC122539214, FBXO40, DDX53, PROZ, SLC6A8, ADRA2A, C2CD2L, MS4A4A, CD300A, GPR82, H2BC11, WDR87, SATB2, TMEM115, FGF22, GSG1

Silenced gene: BNC2
